Set: CPC014 A375 6H-hy-13001-10.0
Species: Homo sapiens
Database: Enrichr library LINCS L1000 Chem Pert
Set type: genes differentially expressed after treatment with a drug or compound
Resource: https://clue.io/

Up-regulated or higher (74):
ATP2A3, ENTREP3, FGA, DBP, CACNA1I, KAZALD1, PPP1R14B, CDC14B, DPF2, DLEC1, LSM14A, BAHCC1, ATP2B1, SEC23A, PLSCR1, ELAVL4, RREB1, ITPK1, TAF4B, COCH, ATP9A, RRP1B, CLIP1, SMNDC1, RAB27A,
KRT5, ST6GAL1, HAVCR1, SOX11, NPEPL1, GRIK1, C11orf71, DTX2, CGA, EHD2, CCL18, ADRB3, CTF1, PAIP1, ATP6V0A1, BAZ2A, KAT8, PTK2B, IL6ST, PPP1CA, FLJ42627, GYS1, RPA1, ESR1, DTNA,
CD44, MARS1, AFF1, PRCP, CEP76, SASH3, PAX4, TBC1D1, HSPG2, HEMK1, ANXA2P2, DHX9, L1CAM, IL27RA, CNMD, PTMA, PSMA7, WASHC3, C5, CD7, REEP4, CPD, HIC2, PLCE1

Down-regulated or lower (50):
EHD1 ZNF586 ERLIN1 DLK2 DSCR4 AICDA BRD4 HROB BAD MAP4K5 HSPH1 BBIP1 CREBZF ALDH3B1 IFNA2 PCM1 CD86 C2 MELK APPBP2 PHGDH CTRB2 USP22 GOSR2 LYRM1
PNOC NTRK2 GGTLC2 GNAQ CD320 NENF CTDP1 RPAP1 PPP1R9A ALDH6A1 ATAT1 ACAT1 TERT ANO1 CDHR1 RPN1 FPGS DCAF7 DPYD AMBN ACSL1 ARHGAP15 CNIH1 APC2 COL18A1
